Organism: Homo sapiens
Source: Harmonizome dataset LINCS L1000 CMAP Signatures of Differentially Expressed Genes for Small Molecules
Set type: small molecule perturbation
Association: gene-small molecule associations by differential expression of gene following small molecule perturbation
Measurement: gene expression by L1000 assay

Increased expression (116):
1060P11.3 ABCA1 ABCC3 ACKR3 ACTG2 ADAMTS1 AMIGO2 ANO1 APLP2 APOD AREG ATP9A BNIP3L BTF3 CAMLG CCN2 CD302 CD55 CD9 CDIPT CFD CHIC2 CNN1 COL4A1 COL8A2
CTSB CTSK DDX3Y DKK3 DUSP4 EFEMP2 EGFR EIF1AY EIF4B EMP1 ETHE1 F2R FBN2 FEZ1 FILIP1L FKBP1B FOXF1 FYN GAA GBP2 GPNMB GRN GSN GUSBP3 HBP1
HMGA2 ID3 IDS IGBP1 IGF1R IGF2BP2 IMPDH2 INPP4B IRS2 ITGAV JAG1 KCNMA1 KDM5B KIZ LAMA4 LAMC2 LEPR LEPROT LITAF LMOD1 LTA4H LXN MAFF MAN2B1 N4BP2L1
NAP1L1 NBR1 NEDD9 NID1 NOP53 NR4A2 PABPC4 PDGFRA PLPP3 PROM1 QARS RAB13 RGS10 RGS5 RNASET2 RPL31 SAT1 SERINC1 SLC25A6 SLK SNHG32 SOX4 SPATA20 SPON2 SQSTM1
SSPN ST6GALNAC2 STC1 STON1 SULT1C2 TFPI2 TGFB1I1 TGM2 TIMP2 TM4SF1 TNFRSF10B TPM1 TPM2 TXNIP VAT1 ZBED2

Decreased expression (83):
- SCGB1D2 (secretoglobin family 1D member 2)
- ACSL1 (acyl-CoA synthetase long chain family member 1)
- CEP55 (centrosomal protein 55)
- MELK (maternal embryonic leucine zipper kinase)
- BUB1 (BUB1 mitotic checkpoint serine/threonine kinase)
- TTN (titin)
- PSAT1 (phosphoserine aminotransferase 1)
- SEPHS1 (selenophosphate synthetase 1)
- PCCB (propionyl-CoA carboxylase subunit beta)
- SPC25 (SPC25 component of NDC80 kinetochore complex)
- AURKA (aurora kinase A)
- TPX2 (TPX2 microtubule nucleation factor)
- RRM2 (ribonucleotide reductase regulatory subunit M2)
- CDC20 (cell division cycle 20)
- DBF4 (DBF4-CDC7 kinase regulatory subunit)
- RAD23B (RAD23 nucleotide excision repair protein B)
- TNNT1 (troponin T1, slow skeletal type)
- CALB2 (calbindin 2)
- CKS2 (CDC28 protein kinase regulatory subunit 2)
- NCAPH (non-SMC condensin I complex subunit H)
- INSIG1 (insulin induced gene 1)
- ENO1 (enolase 1)
- RFC5 (replication factor C subunit 5)
- CENPA (centromere protein A)
- CYP51A1 (cytochrome P450 family 51 subfamily A member 1)
- HACD3 (3-hydroxyacyl-CoA dehydratase 3)
- CKS1B (CDC28 protein kinase regulatory subunit 1B)
- NPY1R (neuropeptide Y receptor Y1)
- NET1 (neuroepithelial cell transforming 1)
- BHLHE40 (basic helix-loop-helix family member e40)
- UBE2C (ubiquitin conjugating enzyme E2 C)
- KRT15 (keratin 15)
- ACTA1 (actin alpha 1, skeletal muscle)
- YKT6 (YKT6 vesicular SNARE protein)
- STEAP1 (STEAP family member 1)
- PSMB9 (proteasome 20S subunit beta 9)
- CBR3 (carbonyl reductase 3)
- BIRC5 (baculoviral IAP repeat containing 5)
- DLGAP5 (DLG associated protein 5)
- PLK1 (polo like kinase 1)
- HSPA14 (heat shock protein family A (Hsp70) member 14)
- CDK1 (cyclin dependent kinase 1)
- NCAPG (non-SMC condensin I complex subunit G)
- CDCA3 (cell division cycle associated 3)
- UBE2S (ubiquitin conjugating enzyme E2 S)
- MSMO1 (methylsterol monooxygenase 1)
- DLK1 (delta like non-canonical Notch ligand 1)
- SCML1 (Scm polycomb group protein like 1)
- CHORDC1 (cysteine and histidine rich domain containing 1)
- NEB (nebulin)
- EBP (EBP cholestenol delta-isomerase)
- CCT2 (chaperonin containing TCP1 subunit 2)
- HMGCS1 (3-hydroxy-3-methylglutaryl-CoA synthase 1)
- DDX39A (DExD-box helicase 39A)
- CDCA8 (cell division cycle associated 8)
- DBI (diazepam binding inhibitor, acyl-CoA binding protein)
- CA12 (carbonic anhydrase 12)
- HMMR (hyaluronan mediated motility receptor)
- PARP2 (poly(ADP-ribose) polymerase 2)
- PIMREG (PICALM interacting mitotic regulator)
- KIF20A (kinesin family member 20A)
- ACAT2 (acetyl-CoA acetyltransferase 2)
- DDIT4 (DNA damage inducible transcript 4)
- CNN3 (calponin 3)
- CCNA2 (cyclin A2)
- IDI1 (isopentenyl-diphosphate delta isomerase 1)
- DHCR7 (7-dehydrocholesterol reductase)
- ZWINT (ZW10 interacting kinetochore protein)
- SPP1 (secreted phosphoprotein 1)
- SCD (stearoyl-CoA desaturase)
- EZH2 (enhancer of zeste 2 polycomb repressive complex 2 subunit)
- CDKN3 (cyclin dependent kinase inhibitor 3)
- PHGDH (phosphoglycerate dehydrogenase)
- DNAJB1 (DnaJ heat shock protein family (Hsp40) member B1)
- HSPD1 (heat shock protein family D (Hsp60) member 1)
- FOXM1 (forkhead box M1)
- ANP32E (acidic nuclear phosphoprotein 32 family member E)
- MKI67 (marker of proliferation Ki-67)
- SDF2L1 (stromal cell derived factor 2 like 1)
- PEG10 (paternally expressed 10)
- MCM10 (minichromosome maintenance 10 replication initiation factor)
- LMO4 (LIM domain only 4)
- NEK2 (NIMA related kinase 2)

Gene list: BRD-K63068307_ZSTK-474_HME1_24_h_1.11_um
